Organism: Homo sapiens
Source: Enrichr library Sciplex Drug Perturbation Signatures 2025
Set type: genes differentially expressed after treatment with a drug or compound
Resource: https://jaspar.elixir.no/

Up-regulated or higher (500):
ABHD12, ACADVL, ACBD3, ACOX1, ACSL3, ACTG1, ACTN4, ACTR2, ACYP2, ADAM9, ADGRE5, ADGRG6, AGR2, AHSA1, AKR1B1, AKR1B10, AKR1C2, AKR1C3, ALDH3A1, ALDH3B1, ANAPC11, ANXA1, ANXA7, AP1S3, APIP,
APLP2, APMAP, APPBP2, APTX, ARF4, ARHGDIA, ARL4C, ARL5A, ARPC5, ASPH, ATF4, ATL3, ATOX1, ATP1B1, AZIN1, BCAR3, BCAT1, BCL2L1, BICD1, BLTP2, BOP1, BRCA1, BRD4, BRI3BP, BSG,
BTBD16, BTN3A3, CA12, CALM2, CALU, CAND1, CANX, CAPRIN2, CBX3, CBX5, CCAR1, CCDC6, CCND1, CCT3, CCT5, CCT6A, CD46, CDC50A, CDK12, CDK13, CEBPZ, CEMIP, CENPB, CENPV, CEP290,
CFLAR, CHCHD2, CIAO2A, CLDN2, CLIC4, CLINT1, CLPTM1, CLTC, CLU, CMTM6, CNOT2, COASY, COPA, COPB1, COX8A, CRTAP, CSDE1, CSTF3, CTNNA1, CTSC, CTSL, CXCL5, CYB5B, DAG1, DCAF7,
DCBLD2, DCP1A, DDX52, DDX56, DFFA, DHRS7B, DICER1, DNAJA1, DNAJC22, DNAJC5, DNM3, DPY19L1, DSPP, DST, DSTN, DUSP16, DUSP4, EBF1, ECT2, EDN1, EEF2, EIF2AK2, EIF2B3, EIF2S1, EIF2S2,
EIF3B, EIF3J, EIF5B, ELOVL5, EMC7, EMP3, ENO1, ENOSF1, ENSA, EPAS1, EPHA2, EPHB4, EPRS1, EREG, ERLEC1, ERRFI1, ETF1, EZR, FAM107B, FAM81A, FAT1, FAU, FHIT, FKBP11, FLNA,
FMNL2, FNBP4, FSCN1, FSTL4, G3BP1, G6PC3, GABRB3, GANAB, GAPDH, GART, GCNT3, GGA2, GLI2, GLS2, GNA12, GNPDA1, GOLGA3, GOLGA8B, GOLT1A, GPC1, GPHN, GRAMD1B, GRSF1, GSAP, GSTP1,
HIF1AN, HMGA1, HMMR, HNRNPAB, HOXB3, HPCAL1, HSD17B12, HSF1, HSP90AA1, HSP90AB1, HSPA1A, HSPA4, HSPD1, HSPH1, IBTK, IDE, IGFBP4, IKBIP, IMMP2L, INTS1, IPO7, IPO8, IRF2BP2, IRS2, ITGA3,
ITGA6, ITGAV, ITGB1, ITGB4, ITGB5, ITM2B, ITM2C, ITPRID2, IVD, JAG1, JPT1, KDELR1, KEAP1, KIF18A, KIF5B, KPNA2, KRR1, KRT18, KRT7, KRT8, KRT81, LAPTM4B, LARP4B, LASP1, LDHA,
LDHB, LMAN2, LOC112694756, LONP2, LRP8, LY6E, M6PR, MACF1, MAP1B, MBD4, MCFD2, MCM7, MCTP1, MDH1, MDM2, MED13, MED24, METTL2B, MKLN1, MKNK2, MORC4, MPG, MPRIP, MRPL13, MRPS34,
MSN, MUC5AC, MUC5B, MYADM, MYO10, MYO18A, NAMPT, NANS, NARS1, NCEH1, NCOR2, NDUFB2, NDUFS4, NEK9, NHS, NOLC1, NOTCH3, NPAS2, NPM1, NPRL3, NQO1, NQO2, NRCAM, NRG1, NRP2,
NUDT19, NUDT5, NUFIP2, NUMA1, NUP205, NUSAP1, ODR4, OGA, OGDH, ORAI2, OS9, P3H4, PA2G4, PABPC1, PAQR5, PARN, PBK, PBX1, PCYOX1, PDIA6, PDK4, PDPR, PDZD8, PFN1, PGAP2,
PHB1, PHF14, PHLPP2, PHPT1, PIK3C2A, PITPNB, PKM, PLD3, PLEC, PLS3, PMS1, POLR1A, POLR2L, POLR3B, PON2, PPHLN1, PPIA, PPIP5K2, PPP1CA, PPP1R10, PPP2R5C, PRDX4, PRKAR2A, PRNP, PRPF40A,
PRRC2C, PRXL2A, PSMB5, PSMD1, PSMD8, PTGES3, PTGS2, PTP4A2, PTPN1, PUS7L, PYGB, RACK1, RAD18, RAN, RBMX, RCC1, RECQL, RFWD3, RHBDD2, RHOC, RNASEH1, RNF145, RNFT2, RPL13A, RPL27,
RPL30, RPL37, RPL39, RPL4, RPL8, RPS14, RPS18, RPS2, RPS21, RPS23, RPS24, RPS4X, RSL1D1, RSPO3, RTN4, RUVBL2, S100A10, S100A4, S100A6, SARAF, SCAF11, SDF2, SEC13, SEC23IP, SEC62,
SEPTIN9, SERPINB1, SET, SFMBT2, SFTPA2, SHTN1, SLC12A2, SLC1A5, SLC25A21, SLC31A1, SLC35F5, SLC38A1, SLC39A10, SLC39A14, SLC3A2, SLC47A2, SLC52A2, SLC6A6, SLC71A2, SLC7A11, SLC7A5, SLC7A6, SLC9A1, SMAD3, SMOC1,
SMOX, SPTLC2, SQLE, SQSTM1, SRP72, SRRM2, SSR1, SSR3, STARD7, STIP1, STK17A, STT3A, STX6, SZRD1, TADA3, TAF1D, TANK, TBC1D5, TBCA, TBX18, TBX3, TESC, TEX14, TFG, TFPI2,
TGOLN2, TIMM23, TIPIN, TM4SF1, TM9SF3, TMBIM6, TMCO1, TMED10, TMED9, TMEM106B, TMEM120B, TMEM192, TMEM33, TMX2, TNFRSF10B, TNFRSF10D, TNFSF15, TNRC18, TOB1, TOMM20, TOMM40, TOMM70, TOR1AIP1, TOR1AIP2, TPM3,
TPT1, TRAPPC9, TRIM56, TRIM66, TRIP11, TSC22D1, TSEN2, TSPAN14, TSR1, TTC1, TTC14, TTC19, TUBA1C, TUFM, TUT4, TXN2, UBA52, UBA6, UBB, UBE2D3, UBE2S, UBL4A, UBQLN1, UBR2, UCHL1,
UEVLD, UHMK1, URB1, USP8, VIM, VKORC1L1, VPS25, VPS4B, VPS72, VTI1A, WASHC4, WBP4, WDR36, WDR82, YARS1, YIPF6, YWHAB, YWHAQ, ZBTB38, ZC3H3, ZC3H8, ZNF106, ZNF280D, ZNF770, ZRANB3

Down-regulated or lower (500):
IGF2BP3, EDARADD, PHACTR4, ARHGAP35, CLASP1, LMTK2, SANBR, LIN52, SGMS1, ANKFY1, FCHSD2, CADM1, TCF12, CDS2, PAWR, ESYT2, CHPT1, NCOA3, ATP6V0A1, SMG1, SLC23A1, ELF3, CDKAL1, ETNK1, OSBPL3,
NCOA7, MLLT10, PPA2, MGST1, PRPF3, SIPA1L3, PLD5, MARK3, DLGAP3, DENND4A, RABGAP1L, PPP1R9A, SLC22A3, NT5C2, MAP3K20, CRIM1, ZFYVE9, FANCA, SEMA3A, EPB41L1, NSMCE2, WWOX, CSNK2A2, AKT3, SMURF2,
SRGAP1, MLLT3, THSD7A, KIF1B, PARD3, PHGDH, ASAP1, SMYD3, MED13L, PCDHB16, EXT1, CLMN, MRTFA, KMT2A, CBFA2T2, FBXO11, HNF4G, MAGI3, CMIP, SCN9A, BIRC6, EXOC6B, GCNT2, KDM5B, RARRES1,
DIAPH2, TMEM117, FTL, KIF4A, STIM1, CALR, TNFAIP8, FN1, LNX1, ZNF346, LSM14A, GOLIM4, BMPR1B, COP1, AK1, UBE3C, GOLPH3, ROBO1, PRKCSH, PTK2, KIFC3, CNKSR3, ARIH1, UBE2G1, CELF1,
TRPC4AP, CHD6, GSR, DIDO1, NUCKS1, AGAP1, SREBF1, TAOK3, TCF7L2, NF1, EXOC4, SYMPK, DIP2B, DENND4C, KDM6A, TDRD3, GCLC, CLIP1, SESTD1, FAM135A, WNK1, EIF4G3, PHACTR2, DHX15, AOPEP,
SCMH1, NR3C1, COL4A5, ANXA4, CSGALNACT1, KMT2E, RNF213, SYAP1, NRP1, ZSWIM6, BPTF, SREBF2, FOSL1, HSP90B1, RCOR3, STAT3, TSPAN15, LONP1, VPS13A, STX1A, USP34, METTL16, HP1BP3, CDKL5, KANSL1,
IQGAP1, MYH9, ITSN1, PHLPP1, SRPK2, FAM222B, KIF13A, MAML3, RBMS1, NEDD4L, CTDSPL2, CDK6, FRYL, TLN1, RPS6KA3, DSCAM, ARFGEF1, AFF1, USP9X, ARID2, BRAF, FOXK2, NRF1, ELF2, RBM47,
TMCC1, FOXP1, ALCAM, HDAC8, KDM2A, TTC28, SPINT2, SND1, NEDD4, RAB1A, RAP1GAP2, PPP1R13B, OLA1, MYO1B, SATB2, NFAT5, RALGAPA1, EHBP1, STIL, UCK2, PKN2, NFIA, KLHL42, TMOD3, CEP112,
TFPI, MTA3, PPP4R1, RAP1B, MROH1, SBNO1, UBAP2, PLCH1, SYNRG, CENPP, SLC25A16, PRKCA, GFPT1, SBF2, SPRED2, UBE2R2, HNF1A, AAK1, C2CD5, GNAQ, NFIB, GPR39, CP, XPR1, SIK3,
GMDS, FGB, INSR, ASXL2, FAM193A, BAZ1B, AKAP13, TCF25, PTPRM, SH3D19, NUCB1, YAP1, NCOA1, GLG1, ZBTB20, CLIP2, RALGAPA2, PUM2, BNIP2, PDGFD, TJP1, RBPMS, HNRNPL, NOP58, SPATS2,
MAP3K2, KRIT1, GIGYF2, OSBPL9, SLC45A4, CASTOR2, ILRUN, ERC1, PTGR1, EFNA5, MAPK8, USP3, PDE4B, PTBP2, PPP6R2, KAT6B, DIPK1A, LARGE1, PLCB4, NFATC3, GULP1, RB1CC1, ZNF609, PLEKHH2, TNS3,
DPYD, FAM168A, ZNF638, PDE3A, EML4, ATP2A2, MAP7, CCDC57, TMEM135, RARB, PALLD, MBNL1, POLA1, C5, STRN3, ACACA, PARD3B, KYNU, ETV6, DENND1A, STK24, TXNRD1, DHX34, ABHD2, TRAM1,
R3HDM1, GTF2I, GATAD2B, CUEDC1, ADGRV1, GRAMD1A, MTUS1, ARHGAP12, TKT, KATNBL1, GSK3B, EXOC6, IGSF1, SPTBN1, CNTN1, SRSF4, WWTR1, BICC1, PPP2R5E, CORO1C, FARS2, FILIP1, COL4A4, TPM4, ELMO1,
FUT8, SCD, RPS27L, PCNX2, HM13, RAP1GDS1, CREBBP, AUTS2, ALDH1A1, ATOSA, ATAD2B, DNMBP, MYO1E, ANKRD17, AVPI1, SMIM14, NCOA2, COL5A2, FBXO17, VMP1, BTBD7, DIAPH3, CAMK2D, ABCC2, SPIDR,
FUS, TP63, PATJ, ATAD2, SLC39A11, PKP4, ABTB3, PCSK5, SYNE2, SMG6, FGA, ZMYM2, SLTM, GDNF, PDXK, PSMB7, LPGAT1, GPC6, AP2A2, SNRPD2, SHLD2, PRPF8, UBA2, OSBPL8, ALS2,
SOS1, AP1G1, PLCB1, IGF1R, SSH2, DDX55, RIC8B, ARID1A, FGD6, DOCK5, ITCH, AVL9, CARMIL1, SYNE1, TNRC6B, CENPF, JMJD1C, BAZ2B, TENM3, THSD4, PTMS, MAP4K3, ABCC4, NR2C2, RNASE3,
PDE8A, RASAL2, PIKFYVE, ENAH, ARID4B, EHMT1, RPS12, GATAD2A, SETD5, PCM1, GSE1, MCU, MKI67, MGAT5, P4HB, PLCE1, ABTB2, TPM1, UBE2K, HIP1, DNM1, RBM39, MEGF9, FNDC3B, CNTNAP3B,
NTRK3, ABL1, NUMB, TRIO, AGFG1, SOX4, LPP, CMSS1, SRRM1, RERE, SCN8A, ARHGEF3, MRTFB, EPS15, UBXN4, IL1R1, IQCB1, FBXL20, LTBP1, GPATCH8, PCCA, RBFOX2, CDC42BPA, PPARG, COBL,
CYRIB, LRP6, ASH1L, TTC7A, ZNF652, RPRD2, DAPK1, ZSCAN5A, SUZ12, WWP1, KANK1, RHPN2, PIP4K2A, PLEKHA5, LRBA, PHF21A, TNPO3, RASSF3, ABCC1, FZR1, PDXDC1, CMTM8, PTPRJ, RORA, SLC2A3,
BCAS3, CDC27, PCDH9, PTPRK, NUDCD3, PER2, GLIS3, CAMK1D, PIAS1, WDR43, PDE4D, CUX1, FADS2, CACNA2D1, ADD3, SCAF8, GPCPD1, PSME4, RTTN, ARMH3, TBC1D8, DCAF6, BRIP1, GPX2, PCED1B

Gene list: A549 MOMELOTINIB 10UM 24H
